Organism: Rattus norvegicus
Source: Enrichr library TG GATES 2020
Set type: genes differentially expressed in rat or human cells and tissues after a compound
Resource: https://toxico.nibiohn.go.jp/english/

Genes (269):
Gpcpd1 Cyp2c13 Slc22a8 Lama3 Agmo Adh7 Dgkq Prr5 Chmp4c Pck1 Erlin1 Dlgap1 Akr1c14 Hao2 Col6a3 Loxl2 Zscan5b Col3a1 Ugt2b1 Tom1l1 Nat8f5 Col1a1 Ablim3 Fgf1 Reln
Aldh1a7 Glyatl2 Rbp1 Anxa7 Rbm39 Olr59 Sult2a2 Zdhhc23 Ablim1 Ciao2b Trim36 Apbb3 Akap8l Mup4l1 Mertk CRXOS Hsdl2 Csrp2 Cux2 Lrat Zfp207 Crem Cdc73 Chd1l Prcp
Stac3 Paqr9 Prrc2c Slc44a4 Kynu Cdc20 Acsm2 Cd37 Arl6ip1 Ppp2r5e Sv2b Mgat4b Ehhadh Col1a2 Perp Rnf11l2 Spsb4 Dmgdh Tfec Tp53inp2 Dusp6 Il33 Map4k4 Ifi44 Smim14
Abhd5 Eml4 Chka Aldh1a1 Cpq Atp11a Slc25a23 Sgk1 Yars2 Bdh2 Cyp3a18 Pklr LOC100912031 Siah2 Trak1 Dpy19l3 Msh3 Slfn3 Lox Sult2b1 Nox4 Rogdi Elovl5 Cdkn3 Sult1c3
Slc35e3 Top2a Pld1 Slc22a30 Gckr Ccna2 Prelid2 Racgap1 Tpd52l2 Sall1 Npas2 Akr1c1 Lyst Ppp2r1b Elovl6 St8sia1 Asns Setd5 Gng10 LOC102555400 Cidea Chek1 Clmb Akr1b15 Lypd1
Ano7 Inhba Gabbr1 Irx1 Atf5 Glyat Hycc2 Zbtb20 Ugt2b34l1 Mlxipl Poteml2 Slco1a6 Insig2 Adh1c Cd14 Rbm5 Rsad2 Zc3h11a Svil Kctd6 Igfbp3 Xiap Hsd17b2 Cyp1a2 Slc6a9
Cyp17a1 Pabpn1 Lima1 Irf1 Bbox1 Ildr2 Naprt Slc25a25 Prlr Slco1b2 Tob2 Crls1 Cpd Mgst2 Raph1 L3hypdh Nap1l1 Kif20a Lcmt1 Pmm1 Neu2 RT1-S3 Ptgis Akr1b7 Dap
Tiparp Slc9d1 Asap2 Slc9a9 Nat8 Pclaf Cadm1 Col4a5 Apon Dact2 Decr1 Gulo Adh4 Pno1 Zfp395 Pla2g4a Srrm2 Prodh2 Nfat5 Omd Rcan1 Rcan2 Pygl Cct6a Extl1
Usp9x Ccnl2 Obp3 Ca3 Sez6 Hdc Abcc3 Gde1 Sik2 Tent4a Trim24 Cmtm6 LOC100912093 Ugt2b34 Spin2b Napsa Onecut2 Trim5 Rtn4 Slc13a4 Arid4b Unc5cl C11h21orf91 Cpt2 Gstt3
Sorl1 TRIM34B Atg10 Eva1a Pik3c2g Zfp386 Znrf2 Nipal2 Psmc6 Daam1 Ca2 Polr2m Nktr Pdgfrb Rnf8 Cimap1b Rgs3 Pik3ap1 Rhbdf1 Sult2a6 Hmox1 Adh1-ps1 Foxh1 Nectin3 Por
Skil Hyls1 Cyp2d4 Arhgef3 Nmrk1 Crybg2 Tm7sf3 Foxa2 Akr7a3 Cdc50b Gas6 Mcrip2 Gsta3 LOC501038 Nsd3 C5ar1 Abcc6 Dbp Sesn2

Gene list: 28d NFZ
